Set: imatinib-366
Species: Homo sapiens
Database: Harmonizome dataset CMAP Signatures of Differentially Expressed Genes for Small Molecules
Set type: small molecule perturbation
Association: gene-small molecule associations by differential expression of gene following small molecule perturbation
Measurement: gene expression by microarray

Increased expression (99):
- ADAP1 (ArfGAP with dual PH domains 1)
- AGER (advanced glycosylation end-product specific receptor)
- AHDC1 (AT-hook DNA binding motif containing 1)
- ALAD (aminolevulinate dehydratase)
- ANKZF1 (ankyrin repeat and zinc finger peptidyl tRNA hydrolase 1)
- APOA1 (apolipoprotein A1)
- ATF6 (activating transcription factor 6)
- ATP13A2 (ATPase cation transporting 13A2)
- B3GAT3 (beta-1,3-glucuronyltransferase 3)
- BHLHE40 (basic helix-loop-helix family member e40)
- BMAL1 (basic helix-loop-helix ARNT like 1)
- BMPR2 (bone morphogenetic protein receptor type 2)
- BRCA1 (BRCA1 DNA repair associated)
- BTD (biotinidase)
- CALHM2 (calcium homeostasis modulator family member 2)
- CCNL2 (cyclin L2)
- CDC25C (cell division cycle 25C)
- CDKN2A (cyclin dependent kinase inhibitor 2A)
- CLDN15 (claudin 15)
- CNPPD1 (cyclin Pas1/PHO80 domain containing 1)
- COBL (cordon-bleu WH2 repeat protein)
- CPTP (ceramide-1-phosphate transfer protein)
- CYRIB (CYFIP related Rac1 interactor B)
- DDX28 (DEAD-box helicase 28)
- DNAL4 (dynein axonemal light chain 4)
- DSCAM (DS cell adhesion molecule)
- DUSP13B (dual specificity phosphatase 13B)
- DUSP4 (dual specificity phosphatase 4)
- DYRK4 (dual specificity tyrosine phosphorylation regulated kinase 4)
- EFS (embryonal Fyn-associated substrate)
- EMC1 (ER membrane protein complex subunit 1)
- EML2 (EMAP like 2)
- ENOX2 (ecto-NOX disulfide-thiol exchanger 2)
- EVPL (envoplakin)
- FAM114A2 (family with sequence similarity 114 member A2)
- FASTK (Fas activated serine/threonine kinase)
- FOSL1 (FOS like 1, AP-1 transcription factor subunit)
- GAS7 (growth arrest specific 7)
- GFOD2 (Gfo/Idh/MocA-like oxidoreductase domain containing 2)
- GNA11 (G protein subunit alpha 11)
- GOLM1 (golgi membrane protein 1)
- GSTM4 (glutathione S-transferase mu 4)
- GULP1 (GULP PTB domain containing engulfment adaptor 1)
- HLA-G (major histocompatibility complex, class I, G)
- HMGA1 (high mobility group AT-hook 1)
- HNF4A (hepatocyte nuclear factor 4 alpha)
- HSPA4 (heat shock protein family A (Hsp70) member 4)
- IL19 (interleukin 19)
- ITPKB (inositol-trisphosphate 3-kinase B)
- KCTD2 (potassium channel tetramerization domain containing 2)
- KIAA0040 (KIAA0040)
- L1CAM (L1 cell adhesion molecule)
- LHX6 (LIM homeobox 6)
- LRRC23 (leucine rich repeat containing 23)
- LUZP1 (leucine zipper protein 1)
- MAFF (MAF bZIP transcription factor F)
- MAFG (MAF bZIP transcription factor G)
- MBD3 (methyl-CpG binding domain protein 3)
- MBOAT7 (membrane bound acylglycerophosphatidylinositol O-acyltransferase MBOAT7)
- MPPE1 (metallophosphoesterase 1)
- MRNIP (MRN complex interacting protein)
- MT1HL1 (metallothionein 1H like 1)
- MUL1 (mitochondrial E3 ubiquitin protein ligase 1)
- MXD4 (MAX dimerization protein 4)
- MYO1F (myosin IF)
- NAGA (alpha-N-acetylgalactosaminidase)
- NOL3 (nucleolar protein 3)
- NPRL2 (NPR2 like, GATOR1 complex subunit)
- NRGN (neurogranin)
- NUDT1 (nudix hydrolase 1)
- PCNX1 (pecanex 1)
- PIK3C2B (phosphatidylinositol-4-phosphate 3-kinase catalytic subunit type 2 beta)
- PODNL1 (podocan like 1)
- PPARD (peroxisome proliferator activated receptor delta)
- PRKRIP1 (PRKR interacting protein 1)
- RAB3D (RAB3D, member RAS oncogene family)
- RBCK1 (RANBP2-type and C3HC4-type zinc finger containing 1)
- RBMS2 (RNA binding motif single stranded interacting protein 2)
- RFTN1 (raftlin, lipid raft linker 1)
- RGS17 (regulator of G protein signaling 17)
- RUSF1 (RUS family member 1)
- SBF1 (SET binding factor 1)
- SGTA (small glutamine rich tetratricopeptide repeat co-chaperone alpha)
- SIRPA (signal regulatory protein alpha)
- SLC25A28 (solute carrier family 25 member 28)
- SMPD2 (sphingomyelin phosphodiesterase 2)
- SURF2 (surfeit 2)
- SZRD1 (SUZ RNA binding domain containing 1)
- TAF1C (TATA-box binding protein associated factor, RNA polymerase I subunit C)
- TGFA (transforming growth factor alpha)
- TNFRSF21 (TNF receptor superfamily member 21)
- TRAFD1 (TRAF-type zinc finger domain containing 1)
- TRAPPC12 (trafficking protein particle complex subunit 12)
- TSPAN32 (tetraspanin 32)
- TSSC4 (tumor suppressing subtransferable candidate 4)
- TXNRD2 (thioredoxin reductase 2)
- XYLT2 (xylosyltransferase 2)
- ZFP36 (ZFP36 zinc finger CCCH-type)
- ZKSCAN1 (zinc finger with KRAB and SCAN domains 1)

Decreased expression (93):
- LOC100286895 (cell division cycle 27 homolog pseudogene)
- PLVAP (plasmalemma vesicle associated protein)
- ACSL5 (acyl-CoA synthetase long chain family member 5)
- PHC1 (polyhomeotic homolog 1)
- BBOF1 (basal body orientation factor 1)
- CSAD (cysteine sulfinic acid decarboxylase)
- GNAT3 (G protein subunit alpha transducin 3)
- CHAF1B (chromatin assembly factor 1 subunit B)
- ATP6V1G2 (ATPase H+ transporting V1 subunit G2)
- KRT35 (keratin 35)
- AMT (aminomethyltransferase)
- ZNRF4 (zinc and ring finger 4)
- KRT75 (keratin 75)
- C1QTNF3 (C1q and TNF related 3)
- CARS2 (cysteinyl-tRNA synthetase 2, mitochondrial)
- KIR3DS1 (killer cell immunoglobulin like receptor, three Ig domains and short cytoplasmic tail 1)
- CYP1A1 (cytochrome P450 family 1 subfamily A member 1)
- TH (tyrosine hydroxylase)
- OR12D3 (olfactory receptor family 12 subfamily D member 3)
- MRPL41 (mitochondrial ribosomal protein L41)
- THBS2 (thrombospondin 2)
- PCOTH (prostate and testis expressed opposite C1QTNF9B and MIPEP)
- OPRPN (opiorphin prepropeptide)
- ATP4A (ATPase H+/K+ transporting subunit alpha)
- H3C8 (H3 clustered histone 8)
- NPR3 (natriuretic peptide receptor 3)
- DGCR11 (DiGeorge syndrome critical region gene 11)
- LEFTY1 (left-right determination factor 1)
- F7 (coagulation factor VII)
- GDF10 (growth differentiation factor 10)
- VSIG4 (V-set and immunoglobulin domain containing 4)
- PDZD7 (PDZ domain containing 7)
- SLURP1 (secreted LY6/PLAUR domain containing 1)
- SLC5A2 (solute carrier family 5 member 2)
- CYP19A1 (cytochrome P450 family 19 subfamily A member 1)
- ZIC4 (Zic family zinc finger 4)
- TMEM209 (transmembrane protein 209)
- BNC1 (basonuclin zinc finger protein 1)
- KIR2DL5A (killer cell immunoglobulin like receptor, two Ig domains and long cytoplasmic tail 5A)
- H2AC4 (H2A clustered histone 4)
- FSTL4 (follistatin like 4)
- MACROH2A2 (macroH2A.2 histone)
- G0S2 (G0/G1 switch 2)
- MOB3B (MOB kinase activator 3B)
- RASL10A (RAS like family 10 member A)
- IKZF4 (IKAROS family zinc finger 4)
- LINC00574 (long independently transcribed non-coding RNA 574)
- MAGEC3 (MAGE family member C3)
- PUS7L (pseudouridine synthase 7 like)
- LGALS13 (galectin 13)
- WNT2 (Wnt family member 2)
- CA7 (carbonic anhydrase 7)
- KLHL28 (kelch like family member 28)
- SLC18A1 (solute carrier family 18 member A1)
- CTAGE9 (CTAGE family member 9)
- GCKR (glucokinase regulator)
- PCDH11X (protocadherin 11 X-linked)
- POPDC2 (popeye domain cAMP effector 2)
- SOX21 (SRY-box transcription factor 21)
- GUSBP3 (GUSB pseudogene 3)
- PCTP (phosphatidylcholine transfer protein)
- PPP1R17 (protein phosphatase 1 regulatory subunit 17)
- RNASEL (ribonuclease L)
- BNC2 (basonuclin zinc finger protein 2)
- CA5A (carbonic anhydrase 5A)
- CAMKV (CaM kinase like vesicle associated)
- MYOZ3 (myozenin 3)
- ACVRL1 (activin A receptor like type 1)
- KLHL3 (kelch like family member 3)
- HTR1E (5-hydroxytryptamine receptor 1E)
- F11 (coagulation factor XI)
- SIGLEC5 (sialic acid binding Ig like lectin 5)
- NMRK2 (nicotinamide riboside kinase 2)
- SDK2 (sidekick cell adhesion molecule 2)
- TSPAN7 (tetraspanin 7)
- HSD3B2 (hydroxy-delta-5-steroid dehydrogenase, 3 beta- and steroid delta-isomerase 2)
- TIMP2 (TIMP metallopeptidase inhibitor 2)
- CD2 (CD2 molecule)
- MYL2 (myosin light chain 2)
- KBTBD4 (kelch repeat and BTB domain containing 4)
- LSM14B (LSM family member 14B)
- PF4 (platelet factor 4)
- ARMC6 (armadillo repeat containing 6)
- IL36RN (interleukin 36 receptor antagonist)
- SLC39A2 (solute carrier family 39 member 2)
- ARHGEF28 (Rho guanine nucleotide exchange factor 28)
- KCNA1 (potassium voltage-gated channel subfamily A member 1)
- GAL3ST4 (galactose-3-O-sulfotransferase 4)
- CD79A (CD79a molecule)
- HAPLN2 (hyaluronan and proteoglycan link protein 2)
- ERO1A (endoplasmic reticulum oxidoreductase 1 alpha)
- CD19 (CD19 molecule)
- LUZP2 (leucine zipper protein 2)
